Experiment: IRF9 OE HUMAN GSE50002 CREEDSID GENE 1657 DOWN
Species: Homo sapiens
Database: ChEA3 benchmark signatures
Content: genes that go down after a single transcription factor is knocked out, knocked down or overexpressed (GEO study)

Genes (299):
SEC14L4 NUCB2 ROPN1L DOP1B FOXN3 RB1 IFIT3 WDR54 HERPUD1 PGM2 CDC14B HYLS1 NQO2 NAPEPLD STOM RGS11 TRERF1 H2AC6 GSTM5 ADHFE1 GOLPH3L TEC PKP2 TXNIP PCK2
SNORD35A DAPK1 PDGFRA DCPS SMIM14 TPH1 PDCD4 NECTIN2 SESN3 ZCCHC24 CCPG1 ATG4C SLC68A1 RBM43 LAMB1 MYO6 RBPMS IGFBP5 PRKRA CDC40 CHAC1 DNAJC22 RRAS SLC17A5 CCDC18
ABHD4 TLE4 CLDN10 MAF1 FAM117B TBC1D8B EFNA3 KLF15 ATG13 ARFGAP3 CCNG2 RASSF4 GPR75 KCNIP3 PLAG1 LBH PNRC1 ASB7 TUBB2B ADH7 ORAI3 MAPRE2 INPP1 YPEL5 ARHGAP18
FAM13A RPS19 IFT56 PROKR1 SMTNL2 DPF1 SIKE1 SNORD58B METTL27 EGR2 NEDD9 ELMO1 CYP27A1 CHRDL2 PLEKHA5 RCOR2 NDRG2 TMED9 ZFYVE1 LPIN1 RASD1 GNG2 KCNE3 EGR1 EDA2R
CROT BHLHA15 PRXL2C TRIM23 GPT2 PJVK NUPR1 EPN3 MOK APOF ZBTB8B TUT4 LYSMD3 PRSS8 ULK2 FFAR4 TXNDC16 IL33R BCAT2 KHK ACP6 ATF3 MSRB2 IDS CREBRF
PDE4A INPP5J SNTB1 PIM3 ERBB3 PYCR1 PLOD2 ADAMTS9 SGTB CMBL RHOB SGCB MPST TCP11L2 NICN1 SELENBP1 KLF8 AP5M1 PHF21A GDPD1 PRR13 ERO1A GSTM1 PITPNC1 MBLAC2
HEXIM2 LRRC61 IFITM3 PCMTD2 PLIN3 TRIB3 IFI27 JUP NAPB B4GALT3 SMARCA2 SCP2 HOXB13 CALCOCO1 GBE1 PDK3 ACOT2 GDPD3 PDK2 CLYBL CAVIN3 IDH1 MR1 CDKN1A AGTR1
DRAM2 PEX19 PIAS3 CTH NARF CDON RAB39B NEK1 CTXN1 SFXN4 CYP2S1 FAM171B IFT80 PTGS1 PFKM BTG2 CDC42EP5 CDK19 DHTKD1 CLDN9 KDM5B TMEM170B MME DDIT4 SNX1
GCH1 TSPYL3 DGKA UPRT NBR1 GSAP DHRS7 RORA CIART RPS6KA5 RNF5 CAPN5 ACAA2 DYRK1B DHX40 SORBS3 CD109 CEACAM1 PRKAR2B RORC LCN2 RBL2 GRHPR ARL10 MAGT1
HIF3A PTGR1 ERO1B SERINC5 PLCD1 USP11 FAH VWA5A RAB2B SFMBT2 PROM2 TOB1 ST18 KRT4 NADK2 PNRC2 CAVIN2 ABCC2 TSPAN1 SLC1A4 REEP6 ARHGAP29 PXMP4 KDM7A SFT2D2
TPMT MAP3K1 ANAPC2 VEGFA NNMT CLIP3 RAB3IL1 ARHGEF12 BBS9 IFIT2 YPEL3 ABCD1 MIR15A PRXL2A NT5E SIAE BBS4 H1-0 ASL BNIP3L APH1B SFXN3 PDK1 VAT1 PFKP
GSTA4 SNORA2C MBTD1 BNIP3 POF1B XBP1 CENPT LACTB2 KLHL24 FBXL20 ALDOC GHR FMO1 COG5 SLC15A2 YPEL2 DYNC2LI1 SLC6A9 JARID2 STX5 DAPP1 RNF125 AKAP7 CYP39A1
